Organism: Homo sapiens
Source: Enrichr library Proteomics Drug Atlas 2023
Set type: proteins whose abundance changes after treatment with a compound
Resource: https://www.nature.com/articles/s41587-022-01539-0

Up-regulated or higher (144):
ABHD3, ADGRG6, ALG8, ALPK3, ANK2, ANKRD26, ASAP3, ASF1B, ASH1L, ATG13, B3GLCT, BRSK1, CAMKMT, CDC25B, CDK18, CDK3, CEBPZOS, CELF1, CEPT1, CES3, CHMP1B, CKS2, COMMD7, COMMD9, CTNND2,
CYBA, CYP24A1, DENND5B, DEPDC1, DHRS1, DIPK2A, DUOX1, DYNLT3, DZIP3, E2F2, EHF, EPHB2, EXTL2, FAM162A, FANCL, FBXO33, FOXC1, FUBP1, GALK2, GALNT11, GAS2L3, GID4, GIGYF1, GREB1, HACD1,
HIKESHI, HLA-F, HMGCR, HPS3, IFITM3, IFT81, ILRUN, INPP5A, JMJD8, KIFC3, KLF4, KLHL2, KMT2B, KMT5A, LDLRAP1, LIPA, MAGEA6, MAGEF1, MANBA, MAP3K20, MBD4, MGAT5, MICU2, MIPOL1, MOB3A,
MORF4L2, MYH7, MYZAP, NEIL3, NEK1, NFIX, NHEJ1, NHS, NMU, NR3C1, OIP5, OTUD3, OTUD7B, PAFAH1B2, PAQR4, PCBP4, PEX13, PGPEP1, PIP5K1C, PLGRKT, PLIN2, PLPP2, POLR2K, POLR3C, PRKRIP1,
PTGES, RNF168, RREB1, RSPRY1, SCAP, SCAPER, SEMA4D, SERPINC1, SINHCAF, SLC25A33, SLC26A2, SMARCD3, SP2, SP4, SPDL1, SPRTN, SQSTM1, ST7, STIL, STK16, SYTL4, TBC1D24, TBPL1, THAP9, THSD4,
TINF2, TLCD4, TMEM128, TMEM200A, TRAPPC1, TRIM37, TXNDC11, USP38, VMA21, WDR25, WDR53, ZG16B, ZNF268, ZNF317, ZNF395, ZNF714, ZNF746, ZNF776, ZSWIM9

Down-regulated or lower (145):
- ACP1 (acid phosphatase 1)
- ACTB (actin beta)
- ACTBL2 (actin beta like 2)
- ADAT2 (adenosine deaminase tRNA specific 2)
- APBA3 (amyloid beta precursor protein binding family A member 3)
- ARAP2 (ArfGAP with RhoGAP domain, ankyrin repeat and PH domain 2)
- ARPP19 (cAMP regulated phosphoprotein 19)
- ATP5MF (ATP synthase membrane subunit f)
- ATP5PF (ATP synthase peripheral stalk subunit F6)
- BNIP2 (BCL2 interacting protein 2)
- CCAR2 (cell cycle and apoptosis regulator 2)
- CCDC86 (coiled-coil domain containing 86)
- CCSER1 (coiled-coil serine rich protein 1)
- CDC37 (cell division cycle 37, HSP90 cochaperone)
- CDK2AP1 (cyclin dependent kinase 2 associated protein 1)
- CENPH (centromere protein H)
- CHST7 (carbohydrate sulfotransferase 7)
- CMC1 (C-X9-C motif containing 1)
- CPPED1 (calcineurin like phosphoesterase domain containing 1)
- CROCC2 (ciliary rootlet coiled-coil, rootletin family member 2)
- CSNK1A1 (casein kinase 1 alpha 1)
- CSRP1 (cysteine and glycine rich protein 1)
- CSTF2 (cleavage stimulation factor subunit 2)
- DES (desmin)
- DNAJA2 (DnaJ heat shock protein family (Hsp40) member A2)
- DNPH1 (2'-deoxynucleoside 5'-phosphate N-hydrolase 1)
- EEF1AKMT4-ECE2 (EEF1AKMT4-ECE2 readthrough)
- EEF2KMT (eukaryotic elongation factor 2 lysine methyltransferase)
- EEPD1 (endonuclease/exonuclease/phosphatase family domain containing 1)
- EIF1AX (eukaryotic translation initiation factor 1A X-linked)
- EIF2AK3 (eukaryotic translation initiation factor 2 alpha kinase 3)
- EIF2B4 (eukaryotic translation initiation factor 2B subunit delta)
- EIF4E (eukaryotic translation initiation factor 4E)
- EMC10 (ER membrane protein complex subunit 10)
- EPB41L4B (erythrocyte membrane protein band 4.1 like 4B)
- ERICH5 (glutamate rich 5)
- FADS1 (fatty acid desaturase 1)
- FBF1 (Fas binding factor 1)
- FBXO42 (F-box protein 42)
- FGD1 (FYVE, RhoGEF and PH domain containing 1)
- FIG4 (FIG4 phosphoinositide 5-phosphatase)
- FOSL1 (FOS like 1, AP-1 transcription factor subunit)
- FRS2 (fibroblast growth factor receptor substrate 2)
- FTL (ferritin light chain)
- GALT (galactose-1-phosphate uridylyltransferase)
- GPN2 (GPN-loop GTPase 2)
- HGH1 (HGH1 cochaperone)
- HMGN4 (high mobility group nucleosomal binding domain 4)
- HMGXB3 (HMG-box containing 3)
- HSDL1 (hydroxysteroid dehydrogenase like 1)
- HSPA1L (heat shock protein family A (Hsp70) member 1 like)
- ICAM5 (intercellular adhesion molecule 5)
- JMJD4 (jumonji domain containing 4)
- JPT1 (Jupiter microtubule associated homolog 1)
- KLHL42 (kelch like family member 42)
- MICOS10 (mitochondrial contact site and cristae organizing system subunit 10)
- MIEF1 (mitochondrial elongation factor 1)
- MNX1 (motor neuron and pancreas homeobox 1)
- MOB2 (MOB kinase activator 2)
- MTF1 (metal regulatory transcription factor 1)
- MTSS2 (MTSS I-BAR domain containing 2)
- NDUFB9 (NADH:ubiquinone oxidoreductase subunit B9)
- NEDD8 (NEDD8 ubiquitin like modifier)
- NIPA2 (NIPA magnesium transporter 2)
- NOL3 (nucleolar protein 3)
- NOP53 (NOP53 ribosome biogenesis factor)
- OTC (ornithine transcarbamylase)
- PABPN1 (poly(A) binding protein nuclear 1)
- PDE4B (phosphodiesterase 4B)
- PDGFC (platelet derived growth factor C)
- PECR (peroxisomal trans-2-enoyl-CoA reductase)
- PFDN4 (prefoldin subunit 4)
- PHACTR2 (phosphatase and actin regulator 2)
- PIAS2 (protein inhibitor of activated STAT 2)
- PIP (prolactin induced protein)
- PIP5K1A (phosphatidylinositol-4-phosphate 5-kinase type 1 alpha)
- PKM (pyruvate kinase M1/2)
- PLEC (plectin)
- PLEKHN1 (pleckstrin homology domain containing N1)
- PPIP5K1 (diphosphoinositol pentakisphosphate kinase 1)
- PRR3 (proline rich 3)
- PSAP (prosaposin)
- PTTG1IP (PTTG1 interacting protein)
- RAB30 (RAB30, member RAS oncogene family)
- RAP1GAP2 (RAP1 GTPase activating protein 2)
- RBMXL2 (RBMX like 2)
- RBX1 (ring-box 1)
- RCE1 (Ras converting CAAX endopeptidase 1)
- REV3L (REV3 like, DNA directed polymerase zeta catalytic subunit)
- RHBDD1 (rhomboid domain containing 1)
- RPL11 (ribosomal protein L11)
- RPL13A (ribosomal protein L13a)
- RPL15 (ribosomal protein L15)
- RPL18 (ribosomal protein L18)
- RPL36A (ribosomal protein L36a)
- RPP25 (ribonuclease P/MRP subunit p25)
- RPS11 (ribosomal protein S11)
- RSL24D1 (ribosomal L24 domain containing 1)
- S100A10 (S100 calcium binding protein A10)
- S100A13 (S100 calcium binding protein A13)
- S100A14 (S100 calcium binding protein A14)
- SESN2 (sestrin 2)
- SFN (stratifin)
- SIRT2 (sirtuin 2)
- SLC25A37 (solute carrier family 25 member 37)
- SLC30A9 (solute carrier family 30 member 9)
- SLC6A6 (solute carrier family 6 member 6)
- SLC9A1 (solute carrier family 9 member A1)
- SMN1 (survival of motor neuron 1, telomeric)
- SNRPB2 (small nuclear ribonucleoprotein polypeptide B2)
- SPATA13 (spermatogenesis associated 13)
- SUMO2 (small ubiquitin like modifier 2)
- TACSTD2 (tumor associated calcium signal transducer 2)
- TAF10 (TATA-box binding protein associated factor 10)
- TARDBP (TAR DNA binding protein)
- TBC1D12 (TBC1 domain family member 12)
- TEAD3 (TEA domain transcription factor 3)
- TFG (trafficking from ER to golgi regulator)
- TIMM9 (translocase of inner mitochondrial membrane 9)
- TMEM237 (transmembrane protein 237)
- TMEM41B (transmembrane protein 41B)
- TMSB10 (thymosin beta 10)
- TNFRSF10A (TNF receptor superfamily member 10a)
- TNFRSF12A (TNF receptor superfamily member 12A)
- TPM4 (tropomyosin 4)
- TRIM35 (tripartite motif containing 35)
- TRIM38 (tripartite motif containing 38)
- TSTD1 (thiosulfate sulfurtransferase like domain containing 1)
- TTPAL (alpha tocopherol transfer protein like)
- TXNRD1 (thioredoxin reductase 1)
- TXNRD2 (thioredoxin reductase 2)
- UBL7 (ubiquitin like 7)
- UBXN8 (UBX domain protein 8)
- UPF3A (UPF3A regulator of nonsense mediated mRNA decay)
- USP30 (ubiquitin specific peptidase 30)
- VAPA (VAMP associated protein A)
- VPS54 (VPS54 subunit of GARP complex)
- WDR54 (WD repeat domain 54)
- XDH (xanthine dehydrogenase)
- XYLB (xylulokinase)
- YBX1 (Y-box binding protein 1)
- YIPF4 (Yip1 domain family member 4)
- ZBTB39 (zinc finger and BTB domain containing 39)
- ZNF749 (zinc finger protein 749)
- ZYX (zyxin)

Set: Compound-1a
